BRD-K10705233_GW405833 hydrochloride_HCT116_6.0_h_40.0_um
Homo sapiens, Harmonizome dataset LINCS L1000 CMAP Signatures of Differentially Expressed Genes for Small Molecules

Set type: small molecule perturbation
Association: gene-small molecule associations by differential expression of gene following small molecule perturbation
Measurement: gene expression by L1000 assay

Increased expression (120):
DHRS2, EIF4EBP1, PLPP2, SLC7A11, THBS2, PERP, CEMIP, TKT, LTF, AQP3, CDKN1A, RPS4Y1, HSP90B1, UGDH, CD55, IFITM3, PSD3, SLC7A1, PSAT1, ACSL1, SMOX, KLF9, CCPG1, STEAP1, SEL1L3,
SLC3A2, GADD45A, DUSP1, TRIM2, PTPRO, ELF5, SNHG32, CBS, NPY1R, PLAT, ALDH1A3, CCR7, CHAC1, HSD17B6, HSPA13, CEBPG, GLRX, TXNIP, FPGS, GARS1, PDGFRL, FABP7, SERPINE2, SRGN, SEMA3B,
PHLDA2, KYNU, ARHGEF2, HBB, NR4A2, TSC22D3, TFPI, SHMT2, XBP1, CLIC4, HSPA5, HERC6, ATF3, S100P, DUSP4, CRISPLD2, LXN, TFF1, DDIT3, RARRES1, SARS1, STC2, NNMT, LCN2, NAMPT,
CD44, FKBP11, ARG2, EIF1AY, PRNP, KDM5D, STX1A, ASNS, CTH, 1060P11.3, CCN2, GTPBP2, NIBAN1, G0S2, SFRP1, MYO6, ASS1, KCNK1, FHL2, GRIA2, COL14A1, PHLDA1, PCK2, LGALS1, AARS1,
APOD, SERPINB4, CARS1, MGP, POLD4, DDX3Y, KLF2, NFIL3, INHBE, YARS1, CEBPB, IL6, TGFA, VEGFA, GADD45B, MEIS3P1, COL3A1, ME1, PHGDH, DDIT4

Decreased expression (48):
ADIRF, ALDOA, BCL11A, CAV1, CCND2, CCNE2, CD1E, CDC25A, CKB, CPA3, CXCL10, CXCL9, CYTL1, DAB2, DDX52, DICER1, DLK1, DNAJA1, EIF1AX, EIF4E2, ENPP2, GAS6, GBP1, GBP2, GLS,
GPNMB, GRB7, GUCY1A1, GZMB, HIC2, HLA-DQA1, HLA-DQB1, ID2, INTS3, ITGB1BP1, JMJD6, KCTD12, MAPKAPK3, MMP12, MMP9, MYB, PUDP, RRP1B, SKP2, TNS3, XIST, ZDHHC6, ZFP36L2
